# estrogen_mouse_right lung from ovariectomized animals_GDS960_ligand:52

Organism: Mus musculus
Source: Enrichr library Ligand Perturbations from GEO
Set type: genes differentially expressed after treatment with a ligand
Resource: http://www.ncbi.nlm.nih.gov/geo/

Up-regulated or higher (329):
Cstpp1, 1200015M12Rik, 2210419D22Rik, Susd6, Ace, Acer2, Acsl5, Acta1, Actg1, Adrb2, Ager, Aldh2, Aldoa, Amfr, Ampd3, Ankrd13a, Ankrd44, Antxr2, Anxa11, Aplnr, Aqp1, Arap2, Arhgdia, Arhgef1, Arl5a,
Arpc2, Arpc5, Atp2a1, Atp5mc3, Atp6ap2, AU021092, B2m, Bcam, Bccip, Bgn, Iglv1, Bscl2, C78339, Ca3, Ca4, Calm1, Calm2, Capns1, Carm1, Cav1, Cbfb, Ccl6, Ccn2, Ccnd3, Ccnt1,
Cd200, Cd24a, Cd36, Cd74, Cd79a, Cd81, Cd93, Cdh1, Cdh5, Cdo1, Cebpd, Cemip2, Cfl1, Cggbp1, Chchd2, Chia1, Chi3l1, Ckm, Clic3, Clk3, Cltc, Cmip, Cndp2, Col1a1, Col1a2,
Col3a1, Col4a1, Col4a2, Col6a1, Col6a2, Col6a3, Cox4i2, Cox5a, Crip2, Ctdsp1, Ctdspl, Ctnna1, Ctnnd1, Ctsh, Cuta, Rtl8a, Cyp2b10, Cyrib, Cystm1, Cytip, Dazap2, Dcxr, Dennd5a, Dock9, Dpt,
Dram1, Dtx3, Dusp3, Dusp6, Dync1h1, Eef1a1, Eef1b2, Eef1g, Egfl7, Eif1, Eif3b, Eln, Eno1b, Epn1, Eps15, Ero1a, Exosc8, F2r, Fam174b, Fam32a, Fasn, Fhl1, Fkbp8, Fkbp9, Foxf1,
Foxo3, Gabarap, Gde1, Gimap4, Glul, Gm10221, Rps18-ps6, Gm10268, Gm10335, Gm10709, Gm12191, Gm13363, Gm13430, GM19420, GM20253, GM3601, Gm4076, Gm6788, Gm9790, Gnai2, Gng11, Gng5, Gpx4, Grn, H19,
H2-Aa, H2-D1, H2-K1, H2-Q6, Hadh, Hax1, Hectd1, Hipk3, Hmgn1, Hnrnpk, Hnrnpul1, Hpgd, Ifi30, Ifitm2, Ifitm3, Ifngr1, Igfbp5, Ighm, Igkv6-23, Igkv8-30, Inmt, Inpp5b, Iscu, Jchain, Jund,
Jup, Kdelr1, Kdr, Klf2, Klf4, Krt4, Lamp2, Larp4b, Ldb2, Ldha, Lmo7, LOC100503721, LOC100504949, LOC433053, Lpl, Lrp1, Lrrfip2, Ltbp4, Lyz1, Macf1, Malat1, Mapk3, Mbnl1, Mfap4, Midn,
Mknk2, Mmp15, Mmp2, Mprip, Mt2, Mxra8, Myadm, Myh1, Myh9, Mylpf, Myl3, Myo18a, Nckap1, Ndufa1, Ndufa3, Ndufs2, Ndufv3, Neurl4, Nfib, Nid1, Ear2, Nrp1, Nt5dc3, Nucb1, Oaz1,
Pald1, Pdcd4, Pdlim2, Pfn1, Pgk1, Gpi1, Pkm, Plac9, Plk2, Plpp1, Pltp, Polr2a, Postn, Ppid, Ppp2r1a, Prdx1, Prr13, Psenen, Psma3, Psmd2, Ptma, Ptprc, Ramp2, Rbp4, Rere,
Retnla, Rgcc, Rhoa, Rhob, Rhog, Rhoq, Rnf181, Rpa1, Rpl10, Rpl23, Rpl28, Rpl3, Rpl31-ps12, Rpl34, Rpl35, Rpl36a, Rpl39, Rpl4, Rpl9, Rps10, Rps12, Rps20, Rps26, Rps27a, Rps27l,
Rps6-ps4, S100a13, Sbf2, Scgb1a1, Scgb3a2, Selenow, Serinc3, Serpinh1, Sftpb, Sgk1, Shank3, Slc25a39, Slc3a2, Slc44a2, Smco4, Snrk, Snx17, Sparc, Spock2, Sptan1, Srgn, Stard8, Stk25, Stmn1, Strn4,
Stt3b, Supt16, Tacc2, Taf10, Tcap, Tceal9, Tgm2, Tgtp1, Thbd, Tmcc2, Tmed2, Tmem50b, Tmsb4x, Tnnc2, Tpt1, Tsc22d1, Tsc22d3, Tspan9, Tuba1b, Ucp2, Uqcrb, Uqcrh, Vcl, Vdac3, Vegfd,
Wasf2, Xist, Ywhab, Ywhae

Down-regulated or lower (271):
Gm10269, Mtx1, Cav2, Cst3, Tmbim6, Tfg, Tmt1a, Atraid, Rps17, Rpl26, Scel, Fhdc1, Rpl41, Rps29, Emp2, Inpp5j, Pakap, Atp5mj, Plekhb2, Saraf, Sh3bgrl3, Hsp90ab1, Fermt2, Krt18, Psma7,
Cd9, Atp5f1a, Tprg1l, Myl7, Vps28, Tmbim1, Selenbp1, Vcp, Rplp1, Fgfr2, Pabpc1, Msn, Pdia3, Arln, Paip2, Rpl8, Snap47, Icam1, Gm16374, M6pr, Scgb3a1, Fdx1, Hbb-b1, Rps23, Tmem176b,
Sqstm1, Gm12508, Hsd11b1, Hp, Rpl11, Ctnnb1, Anxa5, Cldn18, Sppl3, Rnf167, Snrpd2, Bpifb1, Cyp4b1, Gpx1, Cyp2a5, Timp3, Gpx3, Anxa1, Mid1ip1, Tagln, Egr1, LOC630855, Nsfl1c, Hsp90aa1, Csde1,
Rap1b, Methig1, Nfkb1, Ccdc142, S100a9, Rps2, Ube2z, Pgrmc1, Spp1, 1200016E24RIK, Sftpc, Nedd8, Eif4h, Tppp3, Gm5805, Chchd10, Tcp1, Gm5526, Prnp, Rpsa, Rpl13a, Tuba1a, G0s2, Ifitm1, Sbds,
Uba52, Selenot, Mrps21, Mgp, Actb, Abcd3, Bpifa1, Rack1, Ubc, Elob, Cyp2f2, Skap2, Morf4l1, Hspb1, Foxa2, Pecam1, Ctsa, Gipc2, Adgrl4, Ccnd1, Ctsz, Rnase4, Pcnp, Plvap, Eif4a2,
Fth1, Tcl1b3, Hexa, Aldh1a1, Sftpd, Srsf5, Crlf1, Mrpl14, Id3, Rpl12, Pdcl3, Prdx6, Atp5f1b, Dnajc8, Pttg1, Psap, Rpl37a, Tspan13, Tmem259, Cyba, LOC100048552, Elovl1, Tm4sf1, Slc25a3, H2bc13,
Txnip, Ier3, Sox18, Psma2, Xbp1, Gabarapl2, C4b, Tpd52, Hspd1, Ptprb, Tpm1, Spint2, Smim11, Nr1h2, Fau, Ctla2a, Morf4l2, Kifc3, Sri, Uqcc3, Emp1, Ftl1, Ubl3, Rpl7a, 3930401B19Rik,
Vamp8, Asah1, Rsu1, Tmbim4, Prdx5, Ybx1, Rplp2, Gstm1, Ssu72, Rps3a1, Tns1, Ccdc71, H2az2, Tnnt2, Gata6, Cox4i1, Setd3, Cep20, Dbp, Lpcat1, E430024C06RIK, Selenop, Smad6, Nfe2l2, Rpl17-ps10,
Gnb2, Arpc3, Mbd2, Gm12481, Cyp1a1, Napsa, Glud1, Irx3, Selenoh, Gm8225, Neat1, Hspe1, Pdha1, Rps7, Gm11702, Elof1, Mthfd1, Rgs2, Nelfb, Apoe, Clec14a, Sftpa1, Mtch1, H3f3a, B4galt1,
Rplp0, Ubr5, Rps28, Tmem205, Ptgr1, Marchf6, Hspa5, Igfbp6, Rps14, Drap1, Oat, Eps8l2, Mmadhc, Msantd4, Gm6402, Eef2, Hmgb1, Scand1, Laptm4a, Nppa, Ptbp1, Tff1, Nxph3, Myl6, Serinc1,
Hopx, Plpp3, Glg1, Spop, Snrpb, BC094435, Zbtb20, Lyz2, Rpl17-ps9, H3f3b, Rab5c, Vim, Slc1a5, Col4a3, Npc2, Trf, S100a8, Ctsc, Irf1, Rarres2, Rps16-ps2

Study: GDS960
